GATA6
Homo sapiens, CM4AI KOLF21J CRISPRi Gene Perturbation Atlas, Harmonizome

Up-regulated genes (236):
A3GALT2, ACTA2, ACVRL1, ADRA1B, AFM, AGBL4, AIPL1, AKR1B15, ALAS2, ALX1, AMER3, ANKLE2, ANTXRL, AQP9, ASB17, ASB4, ASGR2, AVPR1A, BACH1, BAP1, BATF, C11orf42, C5AR2, C7orf78, CABIN1,
CATIP, CCDC170, CD226, CD274, CD6, CES4A, CES5A, CFAP300, CFB, CFI, CH25H, CHAD, CHST5, CLCNKA, CLEC20A, CLEC2A, CMPK2, CNTD1, CNTN5, COL6A6, CPN2, CRYBB3, CSPG4, CST4, CTAGE9,
CTXND1, CX3CR1, DHH, DIRAS2, DQX1, DRD3, DYNC1I2, EDAR, EEF2, EID2, ENSA, EPX, EREG, ESAM, ESPNL, FAM181B, FAM186A, FAM186B, FAM187B, FAM209A, FAM221B, FCGR3B, FFAR4, FGF21, FKBP10,
FOXD4, FOXP3, G6PC3, GATA5, GCNT3, GDPD3, GFPT1, GOLGA8J, GPHRB, GPR75, GPT, GRAP2, GRAPL, GRIN3A, GSC, GSDMA, GTPBP8, HAVCR1, HCRTR1, HIPK4, HLA-DOA, HLA-DRB5, HSPB9, IFNE, IFNK,
ITK, JAML, KCNK3, KLHDC8A, KLHL35, KRT19, LBX2, LGSN, LILRA6, LMX1B, LY6G6C, LY6H, LY96, MAEL, MAJIN, MAMLD1, MAPKAPK3, MAST4, MCHR1, MLIP, MLLT11, MMP28, MPIG6B, MRLN, MRPL20,
MS4A4A, MTNR1B, MYO7A, MYOM2, NACA2, NCLN, NDP, NKAPL, NLRP14, NMBR, NOL3, NOX1, NPAS3, NPFF, NSG2, NUGGC, NUP133, NUTM2A, NXT1, OC90, OLAH, OLIG1, OR2A1, OR2AG1, OR2J2,
OR52N1, OR56B2, OR5H14, OXER1, P2RY6, PAX4, PCDH12, PCDHB13, PCDHGB5, PEAR1, PIWIL1, POU3F3, PPIL6, PRDM7, PRL, PRPS1, PRR4, PVRIG, PYDC1, QRFP, RAB6D, RABGGTA, RGPD3, RHCG, RHOXF2B,
RNF17, ROPN1, ROPN1B, RTN4, SCGB1A1, SCML4, SCNN1B, SERPINB4, SERPINB6, SERTM2, SFR1, SGPP2, SIAH3, SIM2, SLC23A3, SLC28A3, SLC36A2, SLC46A2, SLC4A1, SLC6A18, SLC6A20, SMPD3, SPAAR, SPATA22, SPATA3,
SPDYE18, SPI1, STIP1, SUPT3H, TAF7L, TAF9, TAFA1, TBX1, TBXA2R, TCN1, TEKT1, TEX46, TGM3, THTPA, TMEM132E, TMEM275, TMEM88, TNFSF10, TP73, TPBGL, TRPV5, TSPYL2, TUBB8, TYMS, UGT2B11,
WFDC11, WNT9B, WT1, YIPF1, ZAR1L, ZCCHC24, ZNF492, ZNF575, ZNF716, ZPLD1, ZSCAN9
